17beta-estradiol_mouse_uterus_GDS1058_ligand:36
Mus musculus, Enrichr library Ligand Perturbations from GEO

Study: GDS1058
Set type: genes differentially expressed after treatment with a ligand
Resource: http://www.ncbi.nlm.nih.gov/geo/

Up-regulated or higher (307):
Bbln, 9530068E07Rik, A2m, Acaa2, Acss1, Acta1, Actg2, AI506816, Akr1a1, Alas1, Aldoa, Alox12e, Alox15, Alpl, Ampd3, Angptl2, Anpep, Anxa1, Anxa2, Ap1s1, App, Arf1, Arf5, Arfgef1, Arg1,
Armc10, Arpc1b, Arpc2, Arpc3, Asah1, Atox1, Atp1a1, Atp1b3, Atp5f1c, Atp5f1e, Atp6v0e, Atp6v1a, B2m, B4galt1, Bcat1, Bhlhe40, Blnk, Bsg, Btg2, C3, Capn5, Capns1, Ca12, Cavin3, Cd14,
Cd164, Cd24a, Cd9, Cdc42se1, Cdcp1, Cdo1, Ceacam1, Cebpb, Cebpd, Cfh, Cfi, Chchd10, Clca1, Cldn3, Cldn7, Clic1, Clk1, Clu, Cndp2, Cog6, Col1a2, Col5a2, Col6a1, Col6a2, Col6a3,
Cox6a1, Cp, Cpt1a, Crip1, Cryz, Cstb, Ctdsp2, Ctsa, Ctsb, Ctsd, Ctsh, Ctsl, Ctss, Cyb5a, Cyba, Cyfip1, Cystm1, Dap, Dazap2, Dcn, Ddit4, Dio2, Dnaaf10, Dsp, Dstn,
Echs1, Ehmt2, Eif3k, Elf3, Eln, Elovl5, Eno1b, Ephx1, Esd, Ezr, F3, Fam20c, Fam3d, Fcgbp, Foxo3, Fxyd3, G6pd2, G6pdx, Gabarap, Gabarapl1, Gadd45a, Gadd45g, Gapdh, Gbp2, Gbp3,
Gja1, Gjb2, Glmp, Ftl1-ps2, Cfhr4, Rpl27a-ps4, Gng12, Gng5, Golm1, Gpx3, Grb7, Grn, Gsr, Gsto1, Gstt2, Gtf2f2, H2-D1, H2-K1, H2-K2, H2-Q7, Hcfc1r1, Hgfac, Hgs, Higd2a, Hoxb6,
Hsd11b2, Hsd17b11, Htra1, Ier3, Ifi27l2a, Ifitm3, Igf2bp2, Igfbp6, Il10rb, Inhbb, Irag1, Irf9, Itih5, Jund, Kcnk1, Klf4, Krt18, Krt19, Krt7, Krt8, Lamb3, Lamc2, Lamp1, Lamp2, Laptm4a,
Lcn2, Ldha, Lgals3, Lgals3bp, Lgals9, Llgl2, LOC67527, Lpp, Lrg1, Ltf, Lum, Ly6e, Ly6a, Med24, Mfge8, Mknk2, Msrb1, Mt1, Mt2, Muc1, Mug3-ps, Mx1, Myadm, Myh11, Myh14,
Myl12b, Naga, Ndufa7, Ndufb5, Ndufs2, Npc2, Ca2, Nucb1, Ogn, Pabpc1, Padi1, Padi2, Pcp4, Perp, Pgk1, Pglyrp1, Gpi1, Pigr, Plac8, Plac9, Plekhb2, Plet1, Plk3, Plp2, Pnp,
Pnpla2, Prkab1, Prnp, Prom1, Prr13, Prxl2a, Psmb10, Psmb8, Psmd3, Ptp4a1, Qars1, Ramp3, Rasa4, Reep5, Rela, Rgs3, Rhoq, Rin2, Rnase4, Rnasek, Rnaset2a, Rnf149, Rpl10a, Rpl18, Rps27rt,
S100a11, Sat1, Sdhd, Sec61a1, Sem1, Serinc3, Serping1, Shisa5, Slc39a4, Slc39a8, Slc44a4, Slc60a1, Smdt1, Smpdl3a, Snx6, Sox4, Sox7, Spp1, Sprr1a, Sprr2a1, Sprr2b, Sprr2e, Sprr2f, Sprr2g, Sprr2i,
Sprr2j-ps, Sqstm1, St6galnac2, Stat3, Tacstd2, Tagln, Tcn2, Tgfb1i1, Tgif1, Tmed10, Tmem176a, Tmem176b, Tmod3, Tmsb10, Tmsb4x, Tpi1, Trim25, Trp53inp2, Tspo, Ubb, Ube2r2, Ubl5, Ugdh, Ugt1a10, Uqcrh,
Vamp8, Vmp1, Wfdc2, Ybx1, Ypel3, Zfand5, Zfp36l1

Down-regulated or lower (293):
Atp5mj, Aamp, Acta2, Actb, Adgrl1, Ahnak, Akt1, Alyref, Anapc11, Anapc5, Anp32b, Anp32e, Apcdd1, Apoe, Arglu1, Arhgdia, Arl2bp, Armcx2, Atp6v1g1, Azin1, Banf1, Bpifb1, Bpnt2, Calb1, Calm1,
Calm2, Calu, Cbx3, Cbx6, Ccl21a, Ccna2, Ccnd1, Cct7, Cd63, Cd74, Cd93, Cd99, Cdh5, Cdk2ap1, Cdkn1c, Cdt1, Cfl1, Ckb, Cks1b, Cltc, Cnbp, Cnn3, Col15a1, Cox6c, Cpe,
Cpxm2, Crtap, Csnk1g2, Ctps1, Cyc1, Ddah2, Ddx39b, Ddx5, Dek, Dnaja1, Dnajc10, Dnmt1, Dynll1, Eef1a1, Eef1d, Eef2, Eid1, Eif1, Eif1b, Eif3j1, Elavl1, Emd, Emp1, Eng, Erh,
Extl3, Fbl, Fkbp1a, Fkbp4, Fkbp9, Fmo1, Fscn1, Fto, Gas6, Gata2, Gdf10, Gli1, Gm11847, Il11ra3, Gm15772, GM19558, Gnai3, Gnas, Gpc1, Gpc3, Gps1, Gsk3a, Gsn, Gstm1, Gstp1,
Gtf2i, H1f0, H19, H2ac6, H2ax, H2az1, H3f3b, Hba-a1, Hdc, Hint1, Hk1, Hmgn1, Hmgn2-ps1, Hnrnpa2b1, Hnrnpd, Hnrnph1, Hnrnpm, Hoxa11, Hoxd11, Hsp90aa1, Hsp90ab1, Hsp90b1, Hspa1a, Hspa5, Hspa9,
Hspd1, Hsph1, Id1, Id2, Id3, Id4, Idh2, Igfbp3, Igfbp4, Impdh2, Islr, Itgb1, Itm2c, Jak1, Kctd12, Kdelr3, Kif22, Lama2, Lats2, Lgals1, Lmna, Lrrc58, Lsm7, Lsp1, Ltbp4,
Ly6c1, Macf1, Maged1, Maged2, Marcks, Marcksl1, Mbtps1, Mcm2, Mcm3, Mcm4, Mcm5, Mcm7, Mdk, Mgp, Mlf2, Morf4l1, Morf4l2, Mprip, Mrfap1, Msn, Msx1, Myh9, Ndp, Ndufv1, Nop10,
Npnt, Nt5dc2, Nucleolin, Nudt4, Nutf2, Oaz2, Papss1, Pcbp1, Pcdhga10, Pcna, Pcolce, Pdcd4, Penk, Pkdcc, Pkm, Plat, Pltp, Pold2, Polr2g, Postn, Ppia, Prc1, Prdx1, Prkar1a, Prmt1,
Psmc2, Ptges3, Ptma, Pum2, Ran, Ranbp1, Rarres2, Rflnb, Rhob, Rpa1, Rpl13, Rpl21, Rpl22l1, Rpl23a, Rpl3, Rpl36, Rpl37, Rpl41, Rpl5, Rpl8, Rplp0, Rplp1, Rps11, Rps15a, Rps16-ps2,
Rps17, Rps19, Rps2, Rps23, Rps24, Rps27a, Rps3, Rps3a1, Rps4x, Rps5, Rps6, Rps7, S100a6, Sar1a, Septin7, Serpinh1, Sfrp2, Siva1, Slc29a1, Smc4, Smoc2, Snrpb, Snrpd2, Snu13, Sox17,
Sparcl1, Spock2, Sptbn1, Srm, Srsf2, Ssrp1, Stmn1, Sumo3, Svil, Tceal9, Tcf12, Tcf19, Tcf21, Tgfbi, Thy1, Timm13, Timp3, Tle5, Tmem119, Tmem165, Tmpo, Top2a, Tpm1, Tpt1, Tra2b,
Trim28, Tuba1a, Tuba1b, Tuba1c, Tubb5, Tubb3, Tubb6, Twist2, U2af1, U2af2, Uba2, Ube2l3, Uhrf1, Usp1, Wdr5, Wdr6, Zbtb20, Zmynd11
